Organism: Homo sapiens
Source: Harmonizome dataset CMAP Signatures of Differentially Expressed Genes for Small Molecules
Set type: small molecule perturbation
Association: gene-small molecule associations by differential expression of gene following small molecule perturbation
Measurement: gene expression by microarray

Increased expression (98):
- PAQR6 (progestin and adipoQ receptor family member 6)
- OPRPN (opiorphin prepropeptide)
- MSX2 (msh homeobox 2)
- RHPN1-AS1 (RHPN1 antisense RNA 1)
- FLOT1 (flotillin 1)
- IKBKE (inhibitor of nuclear factor kappa B kinase subunit epsilon)
- DLC1 (DLC1 Rho GTPase activating protein)
- CKMT2 (creatine kinase, mitochondrial 2)
- FOXG1 (forkhead box G1)
- USP34 (ubiquitin specific peptidase 34)
- SLC11A1 (solute carrier family 11 member 1)
- SCNN1A (sodium channel epithelial 1 subunit alpha)
- RAD54L2 (RAD54 like 2)
- AQP3 (aquaporin 3 (Gill blood group))
- FUT4 (fucosyltransferase 4)
- ZCCHC24 (zinc finger CCHC-type containing 24)
- ALDH6A1 (aldehyde dehydrogenase 6 family member A1)
- SOCS7 (suppressor of cytokine signaling 7)
- LMAN1 (lectin, mannose binding 1)
- WNT16 (Wnt family member 16)
- SYMPK (symplekin scaffold protein)
- CFLAR (CASP8 and FADD like apoptosis regulator)
- PLA2G6 (phospholipase A2 group VI)
- IL9R (interleukin 9 receptor)
- MMP3 (matrix metallopeptidase 3)
- DOK4 (docking protein 4)
- ITPR2 (inositol 1,4,5-trisphosphate receptor type 2)
- EPHA1 (EPH receptor A1)
- CACNB1 (calcium voltage-gated channel auxiliary subunit beta 1)
- INO80D (INO80 complex subunit D)
- IKZF1 (IKAROS family zinc finger 1)
- RANBP1 (RAN binding protein 1)
- SRD5A3 (steroid 5 alpha-reductase 3)
- TADA3 (transcriptional adaptor 3)
- CXCR4 (C-X-C motif chemokine receptor 4)
- TM4SF5 (transmembrane 4 L six family member 5)
- FLJ22184
- CAPN9 (calpain 9)
- PHF20 (PHD finger protein 20)
- RAB40C (RAB40C, member RAS oncogene family)
- AP1S2 (adaptor related protein complex 1 subunit sigma 2)
- RARG (retinoic acid receptor gamma)
- KBTBD11 (kelch repeat and BTB domain containing 11)
- BIK (BCL2 interacting killer)
- ZNF609 (zinc finger protein 609)
- MMP7 (matrix metallopeptidase 7)
- CYP26A1 (cytochrome P450 family 26 subfamily A member 1)
- LENEP (lens epithelial protein)
- SLC22A17 (solute carrier family 22 member 17)
- XDH (xanthine dehydrogenase)
- HOXB5 (homeobox B5)
- SLC6A9 (solute carrier family 6 member 9)
- MDM4 (MDM4 regulator of p53)
- TSPAN1 (tetraspanin 1)
- NKX2-5 (NK2 homeobox 5)
- SGCE (sarcoglycan epsilon)
- ATF7IP (activating transcription factor 7 interacting protein)
- IL11 (interleukin 11)
- DESI2 (desumoylating isopeptidase 2)
- ITPR3 (inositol 1,4,5-trisphosphate receptor type 3)
- ABCC3 (ATP binding cassette subfamily C member 3)
- CBL (Cbl proto-oncogene)
- BCKDHB (branched chain keto acid dehydrogenase E1 subunit beta)
- RNFT2 (ring finger protein, transmembrane 2)
- LY86 (lymphocyte antigen 86)
- SNRNP200 (small nuclear ribonucleoprotein U5 subunit 200)
- TAF9B (TATA-box binding protein associated factor 9b)
- RGS12 (regulator of G protein signaling 12)
- CALCR (calcitonin receptor)
- TNPO3 (transportin 3)
- CDK13 (cyclin dependent kinase 13)
- RERE (arginine-glutamic acid dipeptide repeats)
- PAPOLG (poly(A) polymerase gamma)
- CST6 (cystatin E/M)
- OGFOD3 (2-oxoglutarate and iron dependent oxygenase domain containing 3)
- MARK4 (microtubule affinity regulating kinase 4)
- ERMAP (erythroblast membrane associated protein (Scianna blood group))
- ECM1 (extracellular matrix protein 1)
- MID1 (midline 1)
- ZBTB17 (zinc finger and BTB domain containing 17)
- DLG5 (discs large MAGUK scaffold protein 5)
- GRPR (gastrin releasing peptide receptor)
- CDC42EP2 (CDC42 effector protein 2)
- RIPOR1 (RHO family interacting cell polarization regulator 1)
- CDH6 (cadherin 6)
- ORC5 (origin recognition complex subunit 5)
- TNRC6B (trinucleotide repeat containing adaptor 6B)
- ZNF79 (zinc finger protein 79)
- KLHL25 (kelch like family member 25)
- MFSD11 (major facilitator superfamily domain containing 11)
- CACNA1H (calcium voltage-gated channel subunit alpha1 H)
- FGF12 (fibroblast growth factor 12)
- CACNA1I (calcium voltage-gated channel subunit alpha1 I)
- ANKRD26 (ankyrin repeat domain 26)
- ZNF350 (zinc finger protein 350)
- PODXL2 (podocalyxin like 2)
- HLCS (holocarboxylase synthetase)
- APC (APC regulator of Wnt signaling pathway)

Decreased expression (98):
RASSF1 PDP1 ZNF444 ABLIM3 LOC202181 IFT81 TPST1 HTRA1 RAB3A SCHIP1 LMBR1L TEDC2 CLCN2 VASP MANBA LINC00339 ANKFY1 CFD H2AC13 PARP12 PDZD8 GAN NPL PHC1 ZNF721
TRAF2 ACTR8 ODF2 DAPP1 LOC100287590 CISH CDK5RAP2 NKX3-2 H4C6 SLC27A6 DIXDC1 LZTR1 DGKD KLF11 HPS6 RFX7 CIDEC ATAD3A ERCC4 MAGEH1 MINDY1 NBEAL2 CPTP TCTN2 RNF2
PTPRE BPGM LSM14B NFKBIE STAG3L4 ZXDC TMEM254 GPX2 MAPKBP1 RPL13P5 POLD3 XRCC3 CNGB3 CENPT HPN QDPR TMEM209 USB1 FOXD1 TUBA3C ANKZF1 PYCR3 GATB SREK1IP1 METTL2B
TOMM22 TMEM184B CEP85 GFOD2 MRM1 MXD3 DYNC2H1 HEY2 HDAC11 SH2B3 TDP1 H2AC11 CEBPA KRT86 ABCA11P SIDT1 ZNF16 LTBP2 PCDHB3 CAPRIN2 NT5DC3 ZNF324 CLEC16A

Set: fenofibrate-7474
